Organism: Homo sapiens
Source: Enrichr library FANTOM6 lncRNA KD DEGs
Set type: genes differentially expressed after knockdown, knockout, mutation or overexpression of the named gene
Resource: https://fantom.gsc.riken.jp/6/

Down-regulated or lower (30):
- ACAN (aggrecan)
- ADGRD1 (adhesion G protein-coupled receptor D1)
- ANO8 (anoctamin 8)
- CKMT2-AS1 (CKMT2 antisense RNA 1)
- DBF4 (DBF4-CDC7 kinase regulatory subunit)
- EML4 (EMAP like 4)
- EPG5 (ectopic P-granules 5 autophagy tethering factor)
- FBLN7 (fibulin 7)
- FGF5 (fibroblast growth factor 5)
- GALNS (galactosamine (N-acetyl)-6-sulfatase)
- GMDS-DT (GMDS divergent transcript)
- IFT27 (intraflagellar transport 27)
- INSIG1 (insulin induced gene 1)
- LMLN (leishmanolysin like peptidase)
- LOC101927055 (uncharacterized LOC101927055)
- MICAL2 (microtubule associated monooxygenase, calponin and LIM domain containing 2)
- PLD3 (phospholipase D family member 3)
- PPFIA1 (PPFI scaffold protein A1)
- RPS15P4 (ribosomal protein S15 pseudogene 4)
- RPS6KC1 (ribosomal protein S6 kinase C1)
- SC5D (sterol-C5-desaturase)
- SLC19A1 (solute carrier family 19 member 1)
- SLC25A26 (solute carrier family 25 member 26)
- SLC60A2 (solute carrier family 60 member 2)
- SMAD6 (SMAD family member 6)
- SNAI3-AS1 (SNAI3 antisense RNA 1)
- SPPL2B (signal peptide peptidase like 2B)
- SYNE3 (spectrin repeat containing nuclear envelope family member 3)
- TAF2 (TATA-box binding protein associated factor 2)
- THRB (thyroid hormone receptor beta)

Gene set: TTN-AS1-ASO_G0237298_09-DEGs
